KCNN4 knockdown 96h A375
Homo sapiens, Enrichr library L1000 Kinase and GPCR Perturbations

Set type: genes differentially expressed after knockdown, knockout, mutation or overexpression of the named gene
Resource: https://clue.io/

Up-regulated or higher (300):
SNAPC3, GRIK1, TMEM120B, POT1, GSC2, POLR1B, CTLA4, TEX12, ZNF692, EGR1, ZBTB7A, CRHBP, RPA4, POU3F2, GJA3, IQCK, SLC5A4, CIZ1, WSCD2, GRM1, ACKR2, APOBR, ZFP2, USP27X, IFT20,
NBR2, PRKAG2, TRIM33, IGLV6-57, TNNT2, MMP26, IL36G, WDR74, ARID5B, TARS2, ZER1, GOLGA2P5, RPL19, RABL6, C1orf35, GNG7, NFKB2, ST6GALNAC2, TEX28, TSSK2, ILKAP, EFR3B, ZNF355P, SSX7, PDGFA,
PGK2, MMP19, PCDHGA8, IGH, DYSF, SEC63, EIF4E2, GBX1, OGFR, RAB21, KIF25-AS1, MIIP, DLGAP2, PUS3, DELEC1, TRPM6, SPTBN2, SLC9A3, CCT8L2, TAS2R10, RAP1GAP, C9ORF38, RALYL, SFRP5, DCUN1D1,
UCN, DIP2A, DTWD1, ZNF669, PHB1, ASMT, RBBP6, TUBA1B, NUDT1, NKRF, CCL1, MIA, PPME1, EFNB1, DUSP21, GABRA2, BRCC3, NEK11, LOC100288594, WIZ, SUZ12P1, C22orf31, NUP54, TFG, SCG5,
RXFP3, TMBIM1, SLC16A7, FEM1B, TRMT61A, RRP9, ADAMTS20, C5, RAB3GAP1, SLC5A7, OTUD3, IL5RA, DBF4B, SLC50A1, FSCN2, SPPL2B, SCAND2P, KIR3DX1, SETBP1, TTC22, ZFTRAF1, GLRB, IFNA8, PDE11A, IBTK,
ICAM3, MAPK13, RGS12, KCNG1, ADRB1, MIP, MSL3, KLHL35, LSM7, SMG6, MED25, ADAMTS6, SLC1A6, KIAA1654, KCNJ14, MTMR12, EIF4A2, TCFL5, HCG4, RBM17, PLAC4, GOLGA1, ADAT1, TTC21B, CTAGE1,
CRYAB, RPL10, DLGAP4, LRRTM4, HESX1, MAPK4, TNKS, LRRC3, CDH4, PLXNB2, AIMP1, RPL37A, GABRG2, KCNQ3, MILR1, HS3ST1, CRNN, KRT32, OPRK1, ZCCHC4, MRPL49, KCNS1, RFX1, SLC4A10, CEP70,
SLC26A10P, EGFR, AICDA, MAU2, RTRAF, SNRK, SHOX2, GCM2, GARS1, DENND2D, SLITRK2, METTL8, CENPO, OSBPL7, CTSG, ARNT, GCFC2, ACOXL, DDX5, CHD1L, PPP1R15A, AIRIM, DNAJB2, OVOL2, CSNK1G1,
NOC2L, CC2D1A, NDUFAB1, MTNR1A, GPR75, XYLT2, LOC100127886, CASP2, GABRA4, TAPT1, LRRC40, PHAF1, ECHDC3, LIN28A, NHLH1, KHDC4, SULT2B1, MAP2K2, MBD1, SH3GL3, SNX29, BRSK2, IFNA6, CES1, OR2F2,
SOCS1, GCC1, PPARD, ZNF787, HEATR3, RNF17, RRP12, DNAJC6, LARS1, THPO, TAS2R1, JUND, CXCL2, TNPO3, MDM4, DNAH3, NRIP2, CNOT3, DYNLRB1, ANXA2P3, HCN4, POLE3, ANKMY1, DGCR5, SOX18,
PRDM16, SCIN, PTBP1, SLC4A3, LENEP, RPS15, RREB1, ROS1, TRIM46, XYLB, ZNF337, MAP1A, SET, DYM, DNAAF5, TRPC2, GPR88, DRICH1, ZNF614, CYB561, PMS2P3, CYP2A7P1, STAP2, ZNF235, CHPF,
RS1, RXRB, FLJ42627, TMEM94, BMS1, OSM, LSM12, KRT33B, ERCC2, JAG1, OGT, ERCC5, TEX13A, PLSCR2, ZNF654, SMR3B, FAM76A, HS3ST2, PDE12, MKRN3, MSH4, OCLM, PPIA, KIF16B, HGS

Down-regulated or lower (300):
AASS, ABHD3, ABL1, ADAM10, ADAM12, ADARB1, ADH6, ADORA1, AIFM1, ALG6, AMOT, ANKH, ANPEP, AOC3, ARL6IP4, ARSB, ASCL2, ATP5MG, ATP7A, ATP7B, B3GAT3, B3GNT1, BCKDHB, BMPR1B, BRS3,
C11orf68, C6orf47, CALM1, CASQ1, CAT, CATSPERB, CBR1, CCDC28A, CCNB1, CCND3, CCNP, CCSER2, CD163, CD28, CD3G, CD52, CDC123, CDR2, CEACAM7, CEP57, CHRM2, CHRNB1, CLK3, CLSTN1, CNIH3,
CNTN1, COG4, COL8A2, COPS7A, CPT1A, CPT2, CREBZF, CRHR2, CROCCP3, CTCF, CUL2, CUL4B, CXCR1, CYCS, CYP4F11, CZIB, DAZAP2, DBNDD1, DHFR, DHRS12, DIMT1, DNM1L, DOLK, DYRK2, ECD,
EIF4G3, EMC9, EML4, EPB41L2, EPB41L4A-DT, EPB41L5, ERAP1, ERI2, ETFB, EXTL2, FABP2, FAM110D, FER1L4, FGD2, FKBP3, FOXB1, FTCD, GDAP2, GET1, GGPS1, GIN1, GJA9, GLRX3, GNAT3, GNPDA1,
GORASP1, GP5, GPR107, GRID2, GRK2, GSTM1, GSTM2, GTF3C2, GUSBP11, H2AX, HBB, HIGD1A, HMCES, HOXB7, HOXD1, HSD17B11, HSPA14, HSPB7, ID2B, IDE, IDS, IFITM3, IL13, IL2RB, IMPDH1,
INS, INSL4, INTS14, INTS5, ITGB5, JADE2, JAK3, JAKMIP2, KIF18A, KLHDC2, KLRG1, KRT35, KRTAP1-3, LARS2, LCMT1, LIMD1, LIMS2, LOC100093698, LOC100507630, LOC257152, LYZL6, M6PR, MAN1A2, MAP6D1, MAPK8,
MASP1, MATCAP2, MBNL1, ME1, MFAP3, MGAT4A, MIA3, MID2, MIS12, MKLN1, MPP2, MRPS14, MRPS28, MTUS1, MYCNOS, MYL3, MYOM2, NAE1, NDNF, NDUFS2, NENF, NOX1, NPAP1, NR5A2, NT5M,
NUP88, NXPH4, OR10J1, OSBPL1A, PADI3, PAPOLA, PARVA, PATZ1, PBX2, PCDHB3, PCDHGA1, PFKFB4, PGRMC1, PHF2, PHF8, PHLPP2, PITX1, PLEKHH3, PLS1, PMF1, PMM2, PNMA8A, PNN, POGK, PPARGC1A,
PPP1R26, PPWD1, PRDM10, PRDM13, PRDM9, PRMT2, PRR4, PRSS50, PSG6, PSMB6, PSMD7, PSME3IP1, PTCD3, PTGDR, PTOV1, RAB2A, RAB4A, RAB5A, RAB7A, RBL2, RBM8A, RBMY2FP, RCN2, RDH11, RECK,
RHBDF2, RHD, RHOG, RHOV, RND2, RNF5, RO60, ROBO4, RPL13A, RPL39, RPP30, RPS23, RRM2, RWDD2A, S100A8, SALL2, SAR1A, SCN8A, SHOC2, SLC19A3, SLC2A4, SLC35D2, SLC35E2A, SLC6A3, SLITRK5,
SMCHD1, SMPX, SPTA1, SS18L2, STAU2, STRA6, STUB1, SV2A, TAAR3P, TATDN2, TBCC, TCF7L1, TECTA, THRB, TIGD6, TLR3, TM9SF3, TMEM109, TMEM121, TMEM50A, TNIP3, TOR1AIP1, TP53BP2, TRAK2, TRAPPC2L,
TRBV10-2, TRIM10, TRIM27, TRIM9, TRPC4, TRPC7, TSC22D4, TSHZ2, TTC27, TYRO3, UBE2L6, USP2, VASH1, VWF, WWOX, YARS2, YME1L1, ZNF10, ZNF132, ZNF208, ZNF253, ZNF318, ZNF33B, ZNF550, ZNF93
